Organism: Homo sapiens
Source: Harmonizome dataset Tahoe Therapeutics Tahoe 100M Perturbation Atlas
Set type: drug perturbation
Association: gene-drug perturbation associations by differential expression of gene following drug perturbation
Measurement: gene expression by RNA-seq

Increased expression (100):
- STS (steroid sulfatase)
- PHF3 (PHD finger protein 3)
- CHST11 (carbohydrate sulfotransferase 11)
- VCL (vinculin)
- TSC22D1 (TSC22 domain family member 1)
- RNF213 (ring finger protein 213)
- B4GALT5 (beta-1,4-galactosyltransferase 5)
- PLSCR2 (phospholipid scramblase 2)
- MAP3K5 (mitogen-activated protein kinase kinase kinase 5)
- LRCH1 (leucine rich repeats and calponin homology domain containing 1)
- LPP (LIM domain containing preferred translocation partner in lipoma)
- ANXA2 (annexin A2)
- ATP11A (ATPase phospholipid transporting 11A)
- DDX60L (DExD/H-box 60 like)
- UBR2 (ubiquitin protein ligase E3 component n-recognin 2)
- MCL1 (MCL1 apoptosis regulator, BCL2 family member)
- DNAJC15 (DnaJ heat shock protein family (Hsp40) member C15)
- VMP1 (vacuole membrane protein 1)
- RIGI (RNA sensor RIG-I)
- CTNNB1 (catenin beta 1)
- HCN1 (hyperpolarization activated cyclic nucleotide gated potassium channel 1)
- BCL2L1 (BCL2 like 1)
- SPIDR (scaffold protein involved in DNA repair)
- IMMP2L (inner mitochondrial membrane peptidase subunit 2)
- HSPH1 (heat shock protein family H (Hsp110) member 1)
- SAMD12 (sterile alpha motif domain containing 12)
- FAT1 (FAT atypical cadherin 1)
- ITGA6 (integrin subunit alpha 6)
- RSAD2 (radical S-adenosyl methionine domain containing 2)
- MYH9 (myosin heavy chain 9)
- TNS4 (tensin 4)
- SMAD3 (SMAD family member 3)
- PITPNC1 (phosphatidylinositol transfer protein cytoplasmic 1)
- MX1 (MX dynamin like GTPase 1)
- OAS3 (2'-5'-oligoadenylate synthetase 3)
- MLPH (melanophilin)
- SLC2A1 (solute carrier family 2 member 1)
- TJP1 (tight junction protein 1)
- STK24 (serine/threonine kinase 24)
- EIF4G3 (eukaryotic translation initiation factor 4 gamma 3)
- HSP90AA1 (heat shock protein 90 alpha family class A member 1)
- TRIO (trio Rho guanine nucleotide exchange factor)
- TM4SF19 (transmembrane 4 L six family member 19)
- MYO5B (myosin VB)
- CCND3 (cyclin D3)
- LMTK2 (lemur tail kinase 2)
- USP34 (ubiquitin specific peptidase 34)
- TPM3 (tropomyosin 3)
- SHB (SH2 domain containing adaptor protein B)
- PDLIM5 (PDZ and LIM domain 5)
- BACE2 (beta-secretase 2)
- FBXL17 (F-box and leucine rich repeat protein 17)
- EEF2 (eukaryotic translation elongation factor 2)
- SPRED1 (sprouty related EVH1 domain containing 1)
- MYCBP2 (MYC binding protein 2)
- ZC3H13 (zinc finger CCCH-type containing 13)
- PDS5B (PDS5 cohesin associated factor B)
- GATAD2B (GATA zinc finger domain containing 2B)
- IGFBP3 (insulin like growth factor binding protein 3)
- NCEH1 (neutral cholesterol ester hydrolase 1)
- N4BP2L2 (NEDD4 binding protein 2 like 2)
- SEPTIN9 (septin 9)
- SF3B1 (splicing factor 3b subunit 1)
- EIF3A (eukaryotic translation initiation factor 3 subunit A)
- TSHZ2 (teashirt zinc finger homeobox 2)
- PFKFB3 (6-phosphofructo-2-kinase/fructose-2,6-biphosphatase 3)
- EIF4B (eukaryotic translation initiation factor 4B)
- RALGAPA2 (Ral GTPase activating protein catalytic subunit alpha 2)
- APP (amyloid beta precursor protein)
- SPINT1 (serine peptidase inhibitor, Kunitz type 1)
- HSPA8 (heat shock protein family A (Hsp70) member 8)
- ABHD17C (abhydrolase domain containing 17C, depalmitoylase)
- DISC1 (DISC1 scaffold protein)
- TBC1D5 (TBC1 domain family member 5)
- BICRAL (BICRA like chromatin remodeling complex associated protein)
- DIAPH1 (diaphanous related formin 1)
- OAS1 (2'-5'-oligoadenylate synthetase 1)
- DIP2B (DIP2 acetate--CoA ligase B (putative))
- PSPC1 (paraspeckle component 1)
- CAMKMT (calmodulin-lysine N-methyltransferase)
- ABCA1 (ATP binding cassette subfamily A member 1)
- HIVEP2 (HIVEP zinc finger 2)
- UBAC2 (UBA domain containing 2)
- ST14 (ST14 transmembrane serine protease matriptase)
- UGGT2 (UDP-glucose glycoprotein glucosyltransferase 2)
- CDK8 (cyclin dependent kinase 8)
- HSP90AB1 (heat shock protein 90 alpha family class B member 1)
- ARL15 (ARF like GTPase 15)
- PACSIN2 (protein kinase C and casein kinase substrate in neurons 2)
- CCNL1 (cyclin L1)
- CTNND1 (catenin delta 1)
- SMYD3 (SET and MYND domain containing 3)
- IFIT2 (interferon induced protein with tetratricopeptide repeats 2)
- SET (SET nuclear proto-oncogene)
- VEGFA (vascular endothelial growth factor A)
- PKM (pyruvate kinase M1/2)
- ZHX2 (zinc fingers and homeoboxes 2)
- MAP4K4 (mitogen-activated protein kinase kinase kinase kinase 4)
- SPTAN1 (spectrin alpha, non-erythrocytic 1)
- POU2F2 (POU class 2 homeobox 2)

Decreased expression (100):
- TPT1 (tumor protein, translationally-controlled 1)
- B2M (beta-2-microglobulin)
- GAPDH (glyceraldehyde-3-phosphate dehydrogenase)
- ZMYND8 (zinc finger MYND-type containing 8)
- HLA-B (major histocompatibility complex, class I, B)
- ATP1B1 (ATPase Na+/K+ transporting subunit beta 1)
- PTMA (prothymosin alpha)
- MBNL2 (muscleblind like splicing regulator 2)
- H1-0 (H1.0 linker histone)
- STAT1 (signal transducer and activator of transcription 1)
- RHOBTB3 (Rho related BTB domain containing 3)
- IFI6 (interferon alpha inducible protein 6)
- HSP90B1 (heat shock protein 90 beta family member 1)
- NDRG1 (N-myc downstream regulated 1)
- ERBIN (erbb2 interacting protein)
- LMO7 (LIM domain 7)
- XAF1 (XIAP associated factor 1)
- PTBP3 (polypyrimidine tract binding protein 3)
- RRBP1 (ribosome binding protein 1)
- EGLN3 (egl-9 family hypoxia inducible factor 3)
- IFI27 (interferon alpha inducible protein 27)
- AREG (amphiregulin)
- TMSB10 (thymosin beta 10)
- PARP14 (poly(ADP-ribose) polymerase family member 14)
- TOP2A (DNA topoisomerase II alpha)
- JUN (Jun proto-oncogene, AP-1 transcription factor subunit)
- DIAPH3 (diaphanous related formin 3)
- HSPA5 (heat shock protein family A (Hsp70) member 5)
- PERP (p53 apoptosis effector related to PMP22)
- SQSTM1 (sequestosome 1)
- RAB7A (RAB7A, member RAS oncogene family)
- MKI67 (marker of proliferation Ki-67)
- C6orf132 (chromosome 6 open reading frame 132)
- SLC38A1 (solute carrier family 38 member 1)
- DNAJC3 (DnaJ heat shock protein family (Hsp40) member C3)
- KRT19 (keratin 19)
- WSB1 (WD repeat and SOCS box containing 1)
- RBM39 (RNA binding motif protein 39)
- KLF5 (KLF transcription factor 5)
- EPS8 (EGFR pathway substrate 8, signaling adaptor)
- ZKSCAN1 (zinc finger with KRAB and SCAN domains 1)
- LOC112694756 (uncharaterized LOC112694756)
- HLA-E (major histocompatibility complex, class I, E)
- ANKHD1 (ankyrin repeat and KH domain containing 1)
- MECOM (MDS1 and EVI1 complex locus)
- SCD (stearoyl-CoA desaturase)
- DSCAM (DS cell adhesion molecule)
- AP3B1 (adaptor related protein complex 3 subunit beta 1)
- EIF1 (eukaryotic translation initiation factor 1)
- CENPF (centromere protein F)
- GOLGB1 (golgin B1)
- FNDC3A (fibronectin type III domain containing 3A)
- ZFP36L1 (ZFP36 like 1 zinc finger CCCH-type)
- HLA-C (major histocompatibility complex, class I, C)
- SMC4 (structural maintenance of chromosomes 4)
- ABLIM1 (actin binding LIM protein 1)
- RPL35A (ribosomal protein L35a)
- ARHGEF38 (Rho guanine nucleotide exchange factor 38)
- EPCAM (epithelial cell adhesion molecule)
- TXNIP (thioredoxin interacting protein)
- TRIM2 (tripartite motif containing 2)
- CPEB4 (cytoplasmic polyadenylation element binding protein 4)
- GBE1 (1,4-alpha-glucan branching enzyme 1)
- SPATA13 (spermatogenesis associated 13)
- FNDC3B (fibronectin type III domain containing 3B)
- NIPBL (NIPBL cohesin loading factor)
- ERC2 (ELKS/RAB6-interacting/CAST family member 2)
- SYNE2 (spectrin repeat containing nuclear envelope protein 2)
- APOL1 (apolipoprotein L1)
- PTPRF (protein tyrosine phosphatase receptor type F)
- GCC2 (GRIP and coiled-coil domain containing 2)
- S100A6 (S100 calcium binding protein A6)
- FOXP1 (forkhead box P1)
- HDLBP (high density lipoprotein binding protein)
- NF1 (neurofibromin 1)
- SREBF2 (sterol regulatory element binding transcription factor 2)
- LOC102724023 (glutamine amidotransferase class 1 domain containing 3B)
- ARL6IP1 (ARL6 interacting reticulophagy regulator 1)
- HLA-A (major histocompatibility complex, class I, A)
- EPSTI1 (epithelial stromal interaction 1)
- NUCKS1 (nuclear casein kinase and cyclin dependent kinase substrate 1)
- TMPRSS4 (transmembrane serine protease 4)
- NT5C3A (5'-nucleotidase, cytosolic IIIA)
- SORBS1 (sorbin and SH3 domain containing 1)
- PPP1R12A (protein phosphatase 1 regulatory subunit 12A)
- DDX17 (DEAD-box helicase 17)
- MACC1 (MET transcriptional regulator MACC1)
- H3-3B (H3.3 histone B)
- BRCA2 (BRCA2 DNA repair associated)
- VDAC1 (voltage dependent anion channel 1)
- ASH1L (ASH1 like histone lysine methyltransferase)
- PCK1 (phosphoenolpyruvate carboxykinase 1)
- UBC (ubiquitin C)
- MCU (mitochondrial calcium uniporter)
- AHNAK (AHNAK nucleoprotein)
- SERINC5 (serine incorporator 5)
- UBE2H (ubiquitin conjugating enzyme E2 H)
- RPS19 (ribosomal protein S19)
- FHIP1A (FHF complex subunit HOOK interacting protein 1A)
- EML4 (EMAP like 4)

Gene set: Relugolix_COLO 205
Relugolix perturbation in COLO 205 cell line (Tahoe Therapeutics)
